# BRD-K76211160_4-Fluoro-N-pyridin-3-yl-benzamide_HA1E_24.0_h_10.0_um

Organism: Homo sapiens
Source: Harmonizome dataset LINCS L1000 CMAP Signatures of Differentially Expressed Genes for Small Molecules
Set type: small molecule perturbation
Association: gene-small molecule associations by differential expression of gene following small molecule perturbation
Measurement: gene expression by L1000 assay

Increased expression (32):
- TFAP2A (transcription factor AP-2 alpha)
- TMEM45A (transmembrane protein 45A)
- RGS16 (regulator of G protein signaling 16)
- DDX3Y (DEAD-box helicase 3 Y-linked)
- STK26 (serine/threonine kinase 26)
- VSIG4 (V-set and immunoglobulin domain containing 4)
- PRKAR2B (protein kinase cAMP-dependent type II regulatory subunit beta)
- 1060P11.3
- KRT19 (keratin 19)
- MAPKAPK5 (MAPK activated protein kinase 5)
- MT1X (metallothionein 1X)
- MAOA (monoamine oxidase A)
- C1QA (complement C1q A chain)
- AKR1B10 (aldo-keto reductase family 1 member B10)
- MAGEA3 (MAGE family member A3)
- CXCL14 (C-X-C motif chemokine ligand 14)
- CEBPB (CCAAT enhancer binding protein beta)
- SDC1 (syndecan 1)
- SFN (stratifin)
- SPON2 (spondin 2)
- DNAJC12 (DnaJ heat shock protein family (Hsp40) member C12)
- VGLL4 (vestigial like family member 4)
- CPA3 (carboxypeptidase A3)
- C1QB (complement C1q B chain)
- NFIB (nuclear factor I B)
- RPS4Y1 (ribosomal protein S4 Y-linked 1)
- ENC1 (ectodermal-neural cortex 1)
- NNMT (nicotinamide N-methyltransferase)
- F13A1 (coagulation factor XIII A chain)
- HSPA1A (heat shock protein family A (Hsp70) member 1A)
- CP (ceruloplasmin)
- CD163 (CD163 molecule)

Decreased expression (43):
CDC42 CLPTM1 C6orf62 MMP14 RGCC CLU GPC3 STC2 CALD1 ITPR1 FN1 CCT2 FOSL1 FERMT2 ENO1 RAD23B ZFP36L1 GDI2 KCTD12 COL6A1 SFRP1 LOX SFRP4 CNN2 MS4A1
ALDH1A3 SLC16A3 TFRC GAS1 BCL6 SOX9 XIST ENPP2 GLS CTNND1 SELL PFKP LIMA1 AP2B1 PEA15 IGFBP5 CNN3 SGK1
